Cromolyn-1500 mg/kg in Water-Rat-Kidney-5d
Rattus norvegicus, Enrichr library DrugMatrix

Set type: genes differentially expressed in rat or human cells and tissues after a compound
Resource: https://ntp.niehs.nih.gov/drugmatrix/

Up-regulated or higher (330):
Tmem80, Psmd13, Pttg1ip, Snw1, Srsf11, Nfib, Hmgn1, Rab11a, Gstp1, Trap1, Mrps23, Col18a1, Cdipt, Erp29, Fbxw5, S100a16, Acads, Rpl10, Zfp469, Parp16, Fundc1, Saysd1, Selenof, Lrpap1, Fbln5,
Umod, Sdhb, Ccdc47, Uqcc2, Fndc3a, Fahd2a, Trpc4ap, Abhd17c, Akr1b1, Tsc22d1, Anapc2, Atp6v1c1, Psmd3, Anapc11, Bmal1, Rpl12, Tnip1, Serping1, Wbp2, Trir, Igfbp3, S100a1, Rps11, Nupr1, Rhoc,
Mdh2, Ypel3, Rpl32, Nubp1, Lamtor2, Cyp2e1, Slc22a2, Ciao2a, Psma5, Tcp1, Igfbp5, Slc7a7, Fgfr2, Samm50, Gpx3, Osgin1, Dus1l, Copb2, Rmdn3, Rbm8a, Capn3, Fahd1, Mrpl28, Ppp1r1b, Ephx2,
Ybx1, Ppp1ca, Hsd11b2, Klc4, Atp5mc3, Coa5, Pank4, Cox19, Vps25, Clcnka, Kat2b, Rhcg, Psme4, Timm13, Kcna2, Gprc5c, Acss2, Adprs, Dnajc8, Cndp1, Cxcl12, Cltrn, Glrx3, Mrpl9, Gatm,
Atp5mc2, Msrb1, Acy1, Cdc50a, Ccz1, Fgf9, Nherf1, Tmed7, Ncbp1, Cln6, Adam10, Dnmt1, Pgk1, Rbpms2, Prodh2, Cops6, Puf60, Slc22a1, Cuta, Pth2r, Lgals3bp, Tff3, Slc22a18, Cib1, Bola1,
Atp5f1d, Rps17, Arl1, Dpp4, Grhpr, Mrpl43, Mesd, Sar1b, Crtap, Hadhb, Ubqln1, Tmem14c, Cotl1, Atp5f1c, Cnppd1, Psmc2, Tpcn1, Tprg1l, C13h1orf116, Nap1l4, Crat, Psmb3, Odc1, Rnf10, Dpp7,
Dio1, Acadl, Terf2ip, Dlg1, S100a4, Pts, RT1-Da, Pitpnb, Arid2, Ip6k1, Khk, Nisch, Alcam, Clic2, Lage3, Eif5, Slc25a4, Cipc, Pbld1, Emc10, Acadvl, Pi4ka, Alg12, Lrp2, Canx,
Sumo3, Hbs1l, Mpp1, Nudt4, Itm2c, Kgd4, Plbd2, Fmo1, Taldo1, Psmb7, Tollip, Dync1li2, Cnot8, Cox5a, Mpc1, Gpha2, Sptbn1, Tagln, Ggh, Slc7a12, Nit1, Lamtor1, Lrp1, Cops4, Ap2m1,
Degs1, Fth1, Serf2, Tceal9, Vkorc1, Mgat1, Rab17, Rps15, Psme1, Slc31a2, Apoe, Fam107b, Mpnd, Gnmt, Ctdsp1, Smim29, Naxe, Pah, RGD1565157, Bnip3l, Tmem223, Prkd3, Ldhal1, Anpep, Mllt6,
Slc34a2, Isyna1, Lyz2, Gk, Rpl39, Dohh, Pck1, Clk4, Cavin3, Slc19a1, H1f0, LOC685548, Lamp1, Eps8l2, Tgm2, Iah1, Slc38a2, Mgst1, Pebp1, Gng13, Slc45a3, Cmtr1, Spp2, Nrep, RGD1564906,
Rarres2, Furin, Dcn, Pmvk, Cryab, Htra1, Ptgds, Ephx1, Wfdc2, Bex3, Thnsl2, Mrpl17, Necap1, Prkag1, Rack1, Tmem176a, Irf7, Nsmce2, Pnp, Tst, Haao, Ybx3, Tln1, Rhog, Atp5mc1,
Plekhf1, Nr1h3, Slc22a12, Zeb1, Ldha, Cdhr5, Rps6, Cd74, Aldh3a2, Mtarc2, C18h18orf32, Sdf2l1, Ing4, Eif2s1, Copz1, Maf1, LOC100910973, Grpel1, Cstb, Espn, Gar1, Slc6a18, Prp2, Capg, Ppp1r1a,
Lamtor4, Rela, Trim35, Actl6a, Cx3cl1, Mif, Psma4, Tbca, Mtr, Enpep, Polr2i, Abcf2, Xab2, PTHR1, Rps10, Ndufb8, Card19, Ndufs7, Nek7, Rexo2, Cp, Dao, Babam2, Ivd, Sult1c2a,
Tmem50a, Scoc, Abcf1, Cdh1, Rab29

Down-regulated or lower (270):
Rfk, Micos10, Rnpc3, Gabarap, Faap24, Pacc1, Uba2, Nme2, LOC103690178, Cdv3l1, Arpin, Ufsp2, C1qbp, Mgat3, Cisd1, Popdc2, Zfx, Pgcka1, Sat2, Coprs, Churc1, Bsg, Rbbp7, Ppp2ca, Zfand6,
Ptpn11, Klk1b3, Esd, Aadat, Timm10, Rps3a, P4hb, Dhtkd1, Dynll2, Ifrd1, Park7, Sdhd, Rnps1, Itprid2, Dapk1, Dcxr, Adss2, Btg2, Gal, Laptm4b, Tmem252, Kank1, Nat8f3, Tceal8, G0s2,
Pyroxd2, Atp5f1a, Fxyd2, Inmt, Igfbp2, Ankrd13c, Krt7, Zfp36, Eps8, G6pd, Rpl6, Pecr, Acsm2, Tacr1, Herpud1, Lmcd1, Anxa5, Dlat, Zranb2, Slco1a1, Rps8, Hrg, Ptcd3, Acta2, Ctsl,
Mrpl11, Smad5, Atp6v1a, Actr10, Clta, Eci3, Npc2, Tpt1, Hnrnpk, Acaa2, G6pc1, Hspe1, Ppp2r1b, Npm1, Secisbp2l, Aldh6a1, Ndel1, Sub1, Atp2b1, Vps51, Epcam, Ctbp1, Chmp5, Cltc, Ibsp,
Slc3a1, Mtmr2, Vdac3, Dusp2, Mrpl16, Inhbe, Cryz, Cd63, Wdr13, LOC690109, Baat, Slc25a25, Wls, Slc4a4, Scn4a, Larp4b, C10h5orf15, Rps19, Bri3, Cycs, Rbp1, Snx14, Tmem51, Gadd45a, Hspa5,
Rdh10, Stradb, Stip1, Pcbp1, Rpl23, Rbm39, Pfdn5, Txnip, Hpgd, Son, Calml4, Hmga2, Chd1l, Tspan3, Gpm6a, Junb, Rnls, Fhl1, Mrps5, Ivns1abp, Pklr, Upb1, Clpx, Itpa, Perp,
Pon2, Ugdh, Nptxr, Rnf7, Atp6ap2, Bckdhb, Vmp1, Eif3h, Rida, Acsl4, Med1, Rps20, Kmo, Atp5pb, Hnrnpa1, Tgoln2, Hsbp1, Ghdc, Plpbp, Dusp7, Slc25a30, Clp1, Ripk4, Col4a5, HIAT1,
Atic, Vegfa, Apcs, Txn1, Dab2ip, Tsen34, Fh, Cs, Pabir1, Gclm, Cxxc5, Auh, Notch2, Thada, Xylb, Adora3, Arf4, Cth, Anp32e, Immt, Gsta2, Cul3, Tmem183a, Ndufb5, Prkar2a,
Sparc, Dennd5a, Folr1, Trappc13, Timm8a1, Pcna, Apoo, Snx5, Akr1a1, Sert1, Il33, Arl6, Bkgd, Use1, Stmn1, Dync1i2, Chst10, Banf1, Zc3h15-ps3, Fmo3, Ctsh, Palm2akap2, Cyp4a8, Sdcbp, Glod5,
Akr7a3, Glul, Echs1, Hspa8, Snx3, Lamp2, Tmem150a, Fos, Pc, Uqcrh, Atp5mf, Mrpl15, Psat1, Defb1, Unc50, Mrpl27, Mgp, Atp1b1, Cnot10, Ehd1, Nnt, Nr1h4, Msl2, Galnt11, Scnm1,
Agxt2, Pxmp4, Hao2, Ptpn7, Nudt7, Timm17a, Nlgn2, Sephs2, Psmb2, Jun, Dgkg, Stard7, Ak3, Snrpel1, Tns1, Gnpnat1, Hibadh, Etnk1, Dstn, Capn15
